CPC014 MCF7 6H-BRD-A68739437-10.0
Homo sapiens, Enrichr library LINCS L1000 Chem Pert

Set type: genes differentially expressed after treatment with a drug or compound
Resource: https://clue.io/

Up-regulated or higher (19):
- EPOR (erythropoietin receptor)
- COCH (cochlin)
- MBNL1 (muscleblind like splicing regulator 1)
- CBFA2T2 (CBFA2/RUNX1 partner transcriptional co-repressor 2)
- NRSN2 (neurensin 2)
- CCND2 (cyclin D2)
- CDC45 (cell division cycle 45)
- BAX (BCL2 associated X, apoptosis regulator)
- CLPX (caseinolytic mitochondrial matrix peptidase chaperone subunit X)
- IDH2 (isocitrate dehydrogenase (NADP(+)) 2)
- GHR (growth hormone receptor)
- EBP (EBP cholestenol delta-isomerase)
- HUS1 (HUS1 checkpoint clamp component)
- TFEB (transcription factor EB)
- NOTCH1 (notch receptor 1)
- HBS1L (HBS1 like translational GTPase)
- PPP6R1 (protein phosphatase 6 regulatory subunit 1)
- NRTN (neurturin)
- COX5A (cytochrome c oxidase subunit 5A)

Down-regulated or lower (7):
- ALX3 (ALX homeobox 3)
- CYP1A1 (cytochrome P450 family 1 subfamily A member 1)
- JPT2 (Jupiter microtubule associated homolog 2)
- LLPH (LLP homolog, long-term synaptic facilitation factor)
- NALF2 (NALCN channel auxiliary factor 2)
- RECK (reversion inducing cysteine rich protein with kazal motifs)
- RRP1B (ribosomal RNA processing 1B)
